Gene set: AC-93-OJ74_0.01uM
Species: Homo sapiens
Database: Harmonizome dataset NIBR DRUG-seq U2OS MoA Box Gene Expression Profiles
Description: Dose=0.01uM, Coumestrol, Estrogen Receptor (ER) alpha Ligands;Estrogen Receptor (ER) beta Ligands;AGE Inhibitors (Maillard's Reaction Inhibitors) targeting ESR1, ESR2 (Novartis, 5281707)
Link: https://pubchem.ncbi.nlm.nih.gov/compound/5281707
Set type: drug perturbation
Association: gene-drug perturbation associations by differential expression of gene following drug perturbation
Measurement: gene expression by RNA-seq

Increased expression (11):
- RPL32 (ribosomal protein L32)
- MYL6 (myosin light chain 6)
- UBE2C (ubiquitin conjugating enzyme E2 C)
- RPLP2 (ribosomal protein lateral stalk subunit P2)
- SERP1 (stress associated endoplasmic reticulum protein 1)
- LGALS1 (galectin 1)
- RPS10-NUDT3 (RPS10-NUDT3 readthrough)
- TGFB1I1 (transforming growth factor beta 1 induced transcript 1)
- KRT18 (keratin 18)
- NTMT1 (N-terminal Xaa-Pro-Lys N-methyltransferase 1)
- THOC6 (THO complex subunit 6)

Decreased expression (1):
MRPS18A
